# Outcomes Kinetic Patterning Nf-Κb GSE117254 1

Organism: Homo sapiens
Source: Enrichr library RNAseq Automatic GEO Signatures Human
Set type: genes differentially expressed between conditions of a GEO RNA-seq study

Up-regulated or higher (250):
AAMDC, ABHD3, AC234582.1, ACOT8, ACSS2, ADAMTS13, ADAMTS19, ADSS1, AGO4, AGPAT2, AK9, ALDH4A1, ANKRD13C-DT, APC2, APH1B, APOLD1, APPBP2, ARHGAP15, ARHGAP33, ARHGEF16, ARRDC4, ATOSA, ATP6AP1L, AUTS2, BNIP3L,
BRD8, BRPF3, BRSK1, C11orf21, CACFD1, CACNA2D3, CALCOCO1, CAMP, CAPN5, CASTOR3P, CASZ1, CCM2L, CCNE2, CCT6B, CDC25C, CDK19, CDKN1C, CDKN2C, CENPU, CEP70, CKAP2, CKAP2L, CKS1B, CLSTN3, CNPY1,
COXFA4L2, CREBBP, CSRP2, CTSV, CXCL16, CYS1, DBNDD1, DEF8, DIP2C, DLX4, DMKN, DNAJB2, DNMT3B, DPF2, DPP10, DRC4, DYNC2I2, DYRK1B, EBF4, EPHX1, EXD3, FA2H, FAM117A, FAM13B, FAM161B,
FAM171A2, FBXO6, GFAP, GGPS1, GNA11, GNG7, GPR153, GTF2IRD2, GTF2IRD2B, H1-10, H2AC11, H2AJ, H2BC11, H3C10, H4C8, H6PD, HBD, HDAC11, HDAC5, HDAC6, HEPACAM2, HGSNAT, HID1, HMGB2, HMGCL,
HP1BP3, HSF2BP, IFI44L, IFT27, IGKV1D-8, IGLL1, IGSF21, IP6K2, IQCN, ISG15, ITM2B, JAG2, KANSL1L, KATNAL2, KCNH3, KIF3C, KLC4, KMO, LAP3, LHX3, LMNTD2, LMO7, LRRC37A16P, LRRC37A2, LRRC4,
MAN2B2, MAP3K15, MAPK8IP2, MARCHF8, MARK4, MDGA1, MIB2, MLC1, MPC2, MTUS1, MUC1, MXD4, N4BP2L1, NAPB, NARF, NCOA1, NECTIN2, NEMP2, NEO1, NGFR, NOXA1, NPPA, NUB1, NUSAP1, OAS1,
OAZ2, OCIAD2, P4HTM, PADI2, PARVG, PCDH1, PCGF3, PCSK4, PHLDB1, PINK1, PLCH2, PLIN3, PPP1R3F, PPP2R5B, PRC1, PRKCA, PRSS27, PTCRA, QRICH2, RAB4B, RANBP10, RASIP1, REM2, RHBDF1, RND2,
RNF122, RNF19B, RP11-213G2.3, RP3-449O17.1, RP4-740C4.5, RPL32P29, RUBCN, SANBR, SARDH, SCN8A, SCNN1D, SCRN1, SDAD1P1, SEC14L1, SH3BGRL, SLC2A4RG, SLC67A1, SLCO3A1, SLX1B, SMIM18, SMIM24, SMTN, SMURF2P1, SNHG33, SNX25,
SORBS2, SOX11, SPATA7, SPSB3, SSBP2, ST3GAL3, STMN1, SUZ12P1, TDRKH, TG, TLK2, TMEM131, TNFRSF18, TNFRSF4, TNKS, TNNI1, TNXB, TPGS1, TRIM72, TRPM5, TUBB3, TZMP1, UBE2H, UBE2R2, UMODL1,
VASN, VIPR2, VRK3, WBP1, WIPI2, WNT3, XYLT1, YPEL1, ZBTB34, ZCWPW1, ZFTA, ZMAT1, ZNF107, ZNF181, ZNF253, ZNF254, ZNF273, ZNF280D, ZNF423, ZNF446, ZNF516, ZNF711, ZNF846, ZNF92, ZNRF2

Down-regulated or lower (250):
ABRAXAS2, ACSL5, ACTR1A, ADAM8, ALDH18A1, ALG5, ANK2, AP4B1, APOC1, APTX, ARHGAP19, ARL3, ARMH3, ASCC3, ATAD3B, ATAD3C, ATE1, ATP5MK, BCAT1, BCCIP, BMS1, BORCS7, BSPRY, BTBD3, BTRC,
BUB3, C10orf143, C10orf88, C11orf98, C5orf22, CACUL1, CALCRL, CASP7, CBLN2, CCNH, CCT6A, CD151, CD19, CD58, CDC6, CEP164, CHAC2, CHUK, CISD1, CNNM2, COCH, COL19A1, CPA6, CPT1A, CSE1L,
CSTF2, CTSC, CUEDC2, CUTC, DCLRE1A, DDX46, DDX55, DHCR24, DHX57, DNAJC15, DPCD, ECHS1, EDRF1, EEF1AKMT2, EIF2B1, EIF2S3, EIF3A, EIF4B, ELAC2, ELP1, EPRS1, ERAP1, ESYT1, ETV4, EXOSC1,
FAM204A, FAM3C, FASTKD1, FBXL15, FCRL3, GAS6, GFRA3, GLRX3, GLUD1, GNB4, GPAM, GPATCH4, GRK5, GSTO1, HARS1, HIF1AN, HLA-DQA1, HLA-DQA2, HLA-DRA, HLA-DRB5, HNRNPL, HOXA7, HPS6, HSPA12A, HSPA4,
HSPA8, HSPA8P1, HSPE1P3, IGLC1, IKZF5, INPP5F, ISG20L2, ITGA4, IZUMO4, JAK3, JPT1, KCNC3, KCNIP2, KCNMA1, KIAA1217, KLHDC4, KPNA3, LCOR, LCP1, LHFPL6, LHPP, LMO2, LPCAT3, LRRC58, LSM8,
LYPD6B, MAN2B1, MCM6, MCMBP, METAP1, METTL1, MIOS, MLX, MMS19, MOGS, MREG, MRPL43, MTDH, MTFR1, MTG1, MYL2, NAP1L5, NBEAL2, NEDD9, NHLRC2, NOLC1, NOP9, NPM3, NSMCE4A, NT5C2,
NTNG1, OPLAH, PARD3B, PCDH15, PCGF6, PDCD11, PDLIM1, PDZD8, PGAM1, PLEKHA1, POLL, POLR2B, POLR2H, PPA1, PPIF, PPRC1, PRDX3, PROSER1, PRPS2, PSMA3, PSMA5, PSMC5, PSTK, RAB11FIP2, RAB3GAP2,
RABGGTB, RARS1, RBMXL1, RFK, RGS10, RINL, RIOK2, RLIG1, RPP30, SCD, SDF2L1, SEC23IP, SFR1, SFXN3, SFXN4, SHISA8, SHOC2, SHTN1, SLC25A28, SLC29A2, SLC39A10, SLC39A8, SLC5A6, SLCO2B1, SLCO5A1,
SLF2, SLK, SMC3, SMNDC1, SMPDL3A, SPINK2, SPRN, SPRYD3, SREBF1, SRRM1, SRSF1, SSR1, ST3GAL1, ST8SIA4, STAT6, SYNGR2, TALDO1, TAP2, TATDN1, TCTN3, THADA, TIAL1, TM9SF3, TMEM135, TPMTP1,
TRIM9, TRUB1, TUBGCP2, TUBGCP4, TWNK, TYROBP, UBXN8, UROS, USP7, VPS9D1, VTI1A, WAPL, WASHC5, WBP1L, WDR11, WDR36, XPOT, ZBED3, ZDHHC16, ZDHHC6, ZFAND1, ZMAT3, ZMPSTE24, ZNF511, ZWILCH

Study: GSE117254
